# CPC006 HT29 24H-BRD-K35716340-12.0

Organism: Homo sapiens
Source: Enrichr library LINCS L1000 Chem Pert
Set type: genes differentially expressed after treatment with a drug or compound
Resource: https://clue.io/

Up-regulated or higher (118):
OR10J1 MAPKBP1 HR44 GLI2 P2RY13 JPT2 IL16 IFT22 OSBPL7 ZBTB24 CXCR4 UCP3 HNRNPD DNMT1 EGLN1 PRPF18 IPO9 PPP2R5D COCH BAIAP3 TM6SF1 ITGA2 NUP210 NRG1 ZNF821
ITGB1BP1 PGAM1 PATJ CFAP68 CD8B PPFIBP2 ASGR2 PCLAF ZNHIT2 ATP9A CCND2 TMEM144 PPARD KARS1 CBLL1 ARID4B SIGLEC8 HBS1L TBC1D1 SPATA6 CYP2E1 PRR16 XPNPEP1 IL6ST ATP6V0A4
HESX1 FAM234B ASPN PIGH SFRP1 ATRAID PGRMC1 CEP76 LRBA HMBS RAD50 DDX19A ITGA4 TFCP2 MYO1F ADAM12 IFNA14 CEP104 ACAA2 CTTN CDC42 ABI2 ATP6V0A1 BEST2 H2BC4
MOG ZWINT MEAK7 LGR4 PTPN14 BUB1 NPRL3 NUDT9 NOX1 SYTL2 CTSE DKFZP434A062 ODR4 IL5RA ZNF407 LIMCH1 STX16 ECPAS FAM50A ZWILCH ATP6V0C NRXN2 IER3IP1 SOS2 LAMP2
PTBP2 COMMD8 GNL3L KCNJ14 TAF1A APOC4 PTPN21 INF2 KCNC3 UBR7 KIAA0319L ITPR1 KCNJ13 CCDC144A CLCNKB HNF4A TAFAZZIN AP2S1

Down-regulated or lower (67):
MYDGF CASP2 IGFBP1 GTF3A DKK3 DNTTIP2 B4GALT7 AKAP1 AKR1C1 BPESC1 KIF14 KCNK10 ASAP2 ERC2-IT1 ATF4 TIMELESS NOP14-AS1 TOR1A ADRB2 CYLC1 ATP5PO MTCL1 CASP3 CDH11 CLN3
ATP2B2 TP53BP1 B3GAT3 GAR1 MYL9 NALF2 GRB10 ATAD2 CCDC22 HCG4B STK10 CEP97 ACOX1 PLEKHJ1 CCT8 EGFR DPM3 CGREF1 CYCS BEX4 AMIGO2 GNA15 SESN1 CACNA1I CEP83
ST3GAL5 AAK1 PRB1 ERG BLK SMC4 CDC14B EIF4B EDA CDK5R1 AURKA DYRK1B CIB2 ABCF3 ITFG1 ENPP1 CASKIN2
